Gene set: Rapamycin_SW 900
Species: Homo sapiens
Database: Harmonizome dataset Tahoe Therapeutics Tahoe 100M Perturbation Atlas
Description: Rapamycin perturbation in SW 900 cell line (Tahoe Therapeutics)
Set type: drug perturbation
Association: gene-drug perturbation associations by differential expression of gene following drug perturbation
Measurement: gene expression by RNA-seq

Increased expression (100):
FTH1 SMAD3 TRIO HMGA2 TMEM156 GRB10 HIVEP2 CRIM1 CDH11 RICTOR FNDC3B SHB RBPJ ABL2 EXT1 MYH9 CXCL8 TBC1D8 ATP2B1 NR3C1 ERO1A FAT1 VEGFA MAP4K4 RNF145
NRIP1 FLNA PPFIBP1 ZSWIM6 MACF1 NTN4 PTK2 FAM13A GALNT2 APLP2 SPTBN1 SPAG9 ELL2 DCBLD2 EPS8 PHLDA1 FXR1 LOXL2 CSGALNACT2 LAMC1 AHR LYST KMT2E ITGA2 NEK7
VEGFC WWTR1 TGFB2 NPAS2 HELZ SVIL DOCK5 MBNL1 CDC73 NPTN DHX15 PDLIM5 CAPZA2 PCBP2 WAC PLEC SEMA3C SEPTIN9 MKLN1 NRP1 HILPDA MAP4K5 RAB8B NUP58 SPRED2
ADAM9 ZMIZ1 MLPH ARHGAP35 GPATCH2L CLIP2 DYNC1H1 ERBIN RASAL2 FOSL1 GBE1 MAP3K4 DST SLC6A6 ANKRD28 RAB31 BICC1 WDR26 SSBP2 SOX9 CUL3 UBA6 ITGA1 COPA EEF2

Decreased expression (100):
PTMA, CYP1B1, HLA-B, TMSB10, TPT1, FTL, IFI27, VIM, NRG1, ACTG1, RPL35A, RPL37A, RPL31, RPL9, S100A6, HSP90B1, GAPDH, HSPA5, RPS8, RPS6, RPS24, SQSTM1, IER3, B2M, HNRNPH1,
HSP90AA1, SOX4, TMSB4X, RPL26, ZFP36L1, RPLP1, RPS3, ZMYND8, RPS12, RPS27A, RPL34, IFI6, RPS25, RPL38, RPS21, PTGS2, RPS23, TAS2R14, RPS29, TM4SF1, SERPINE2, PDE4D, RPL37, MT2A, RPL23,
RPLP2, IFI16, EGR1, RPL12, ENO2, HLA-A, UQCRB, RPL19, PLIN2, ENO1, RPS11, CALM2, RPLP0, S100A9, LOC102724023, YWHAB, CANX, EIF5B, KPNB1, GNAS, RPS16, SCD, CD63, RPS19, RPL36A,
TPI1, CEP350, CHCHD2, SPDYA, SRP14, ETV1, SEC31A, KRT81, RPS13, RRBP1, DNAJA1, CALR, GCC2, S100A10, RPL11, H3-3B, TMEM263, SLC38A2, RPL36AL, LRRC23, NUCKS1, ZBTB20, IRF2BP2, EIF1, RPL36
